Perturbed factor: FOXM1 (DataSet_01_223)
Species: Homo sapiens
Database: KnockTF
Method: differential expression after knockdown or knockout of a transcription factor or cofactor; direction is not given

Most changed genes, in the source's order (500):
IFI27, IFIT1, IFI6, IFI44L, OAS1, ISG15, UBE2L6, BST2, IFIT3, IFITM1, RIGI, IFI44, IRF9, RSAD2, LGALS3BP, IFIH1, CXCL10, OAS3, PARP12, FOXM1, S100P, IFIT2, PSMB9, SAMD9, SP100,
IFITM3, SP110, AKR1C1, SERPINA3, TRIM14, PLSCR1, STAT1, NMI, TAP1, CFB, CXCL2, SAMHD1, ISG20, IFIT5, EIF2AK2, CCL20, HLA-B, OPTN, TNFSF10, IRF7, CEACAM6, NMU, B2M, ASCL1, HLA-A,
ACTA2, GPNMB, XAF1, USP18, HLA-C, IFITM2, HLA-F, SLC27A2, SHFL, BASP1, PDZK1, PLAAT4, SEPHS2, MT1X, S100A8, LAMP3, FBN2, APOL2, PSMB10, QPRT, TNFAIP3, SGCG, GBP2, MT2A, SOX9,
HMOX1, LTB, PROM1, TMEM41B, PDGFRL, ID1, MT1H, CDKN3, DKK1, SOBP, QSOX1, CXCL12, FST, MT1F, S100A9, CLEC7A, GDF15, ASB9, CXCL1, STC1, CCNA2, GTF2I, PLA2G4C, NEK2, SYNGR3,
TAP2, TAF12, IFRD2, RRAGD, TDRD7, ADAR, SAT1, ASPM, GAL, KRT13, CCL5, BRIP1, GMPR, EML4, HJURP, LAP3, PHF11, ATF3, GBP1, KIF18A, EXOC5, KLF2, PLS3, IRS1, LMBR1L,
IFI35, PMAIP1, SCAMP1, MCM10, LANCL2, TRIM38, TAPBP, CHEK1, EVL, ABCG2, ZBTB25, CCL2, CENPF, ID4, PSME1, SYT1, NFKBIA, MRPL34, ATXN1, DDC, TRIM16, ODF2, NCAM2, RABAC1, HLA-G,
C3, SATB2, KIAA0513, MEST, LIPA, CEP55, MKI67, MT1G, PRSS8, ARB2A, TSKU, HP1BP3, APOL3, BFSP2, PTTG1, GADD45B, TK1, TROAP, NDRG3, LYPD3, HLA-J, MID1, MAN1A1, GHR, TMEM33,
LIN7B, KLF4, PTPRG, KLF6, CCNB2, ADI1, REC8, TAF5, PRKACB, CASD1, KIF2C, SPATS2L, PCLAF, LRP4, DDIT3, SEMA4C, RABEPK, C14orf132, INPP4B, AGMAT, HMMR, HADH, H2BC21, MEGF9, MCM6,
SEH1L, PHGDH, ZNF160, LRRC23, AMBP, GOT2, CXCL3, FUT9, HLA-E, MZT2B, GALNT6, KLF7, SLC2A6, TMEM131L, PHLDA1, MAP2K4, NEU1, EXO1, LYN, KYNU, ANKRD1, ADCY9, BMP7, GPR137B, STXBP3,
SEC14L5, MGLL, TBC1D9, PCDH7, ZCCHC2, WFDC2, ACADL, FXYD3, LMAN1, HEY2, CYP4B1, ATP2A3, SLC25A1, PLBD1, HDAC7, GBE1, RND3, NEDD9, LAMB1, BCL7C, CASP8, RAB11FIP1, PPL, CSTA, EPHX2,
RAD54B, CDC25C, COQ9, ATP1B1, GPSM2, ARHGAP11A, KIF23, CENPA, CAV1, LARGE1, DENND1A, PMPCA, MORC4, ST6GALNAC2, SYNCRIP, DEPDC1, SQSTM1, CEBPD, NQO1, CYP26A1, OAZ3, ENC1, RAB11FIP5, SPOUT1, GRB14,
LTF, GALNT12, POLR3B, RTP4, RAD51AP1, MCM4, MUC1, CNP, ID2B, PSMD9, PPP1R9A, PCCA, TPX2, GPC5, TIMP1, ZFP36L2, DNAJC24, AMIGO2, DHFR, HACL2, PLAC1, TTK, TSPAN4, ERBB4, SERPINA1,
SRSF8, MREG, OIP5, ENDOD1, NUCB2, GFRA1, ATP8B1, ERCC6L, C21orf91, PMP22, RABEP2, DNPEP, RIN2, ATAD2, FTH1, MFSD11, EXOC2, SERTAD2, TMX1, IMP3, SCPEP1, RAD51, PLAAT3, B3GNT2, TBC1D5,
CHST11, CCDC88C, DYRK2, CCDC90B, PRPH, FN1, TNNT1, ARNT2, BLM, ZCCHC24, POGLUT1, KIF20B, ZWILCH, TAF9B, TMPO, ELF3, MBNL1, TSPAN14, PDP1, SDC4, IRF1, PSMC3, MPPED2, PADI2, CCNF,
BDH1, TLN2, DLAT, HTRA1, MPDU1, F2RL1, FZD5, COBL, MSH2, FUT8, FN3KRP, IGFBP4, CDK1, DNAJA3, IGFBP5, HNRNPAB, TFF2, MCM2, SGPP1, RNASEH2A, MPDZ, CRYGD, STARD13, INSIG2, GALC,
MYD88, AURKA, PHF21A, BHLHE41, ABRAXAS2, DHX57, ERAP1, OSBPL8, CDCA8, SLC1A2, TYMS, OPA3, SLC16A5, LAGE3, UGCG, CRLF3, DRAM1, RPS11, ORC5, TXLNG, KCTD15, RBM15, PDLIM2, SAR1B, NKX3-2,
GPRC5A, CRNKL1, DUSP10, NAGK, IPO8, MGST3, MRPS12, GALE, MTDH, EIF2S3, ID3, GADD45A, BORCS6, GLRX, FAR2, PARP8, GLCE, TIMM44, MAD2L1, GATC, DNAJC12, DUSP4, DGKB, KANK2, AGL,
SP140L, DCTD, SLIT2, ANXA3, MLYCD, SNAPC1, TNC, MCM5, GMPR2, PIP4K2A, PRP4K, GRINA, SMAD7, STIP1, ORC1, CRAT, APOL1, MTPAP, ELOVL4, FUT1, QPCT, HES1, MTHFD1, LINS1, ANKRD36B,
STK38L, MOCOS, RBCK1, GATAD2A, NUBP1, SCYL2, LPCAT1, SOX2, FGFR3, CALML5, HMGB3, USPL1, LTBP3, SLC39A8, DUSP1, OVGP1, GADD45GIP1, RAB23, RAB20, CBX6, OGFOD2, NOL3, MTRF1, PRPS1, KRAS,
MRPS27, PTDSS1, DCUN1D1, EHD4, CTSD, FABP5, GCAT, ADIPOR2, MAP3K8, KPNA2, JUN, PIAS2, MAGEH1, CENPN, ZMYND8, RTN1, HAUS2, MCM3, LPGAT1, HLTF, NOC2L, KLHL24, APPL2, GCHFR, PHF10
